Organism: Homo sapiens
Source: Enrichr library L1000 Kinase and GPCR Perturbations
Set type: genes differentially expressed after knockdown, knockout, mutation or overexpression of the named gene
Resource: https://clue.io/

Up-regulated or higher (300):
MTRR ACSBG1 CRACDL SCAPER MCF2L-AS1 KRT84 NCOR2 ZNF771 CTDSPL CDKN2D H3C3 NPR1 ZDHHC3 CCL24 NAG18 TNFAIP1 LOC440792 ZNF639 KEAP1 PHLPP1 GHITM CSHL1 PPARD H4C8 FGF22
AMACR CSH1 ZNF44 ST3GAL5 LMBRD1 EIF2B5 NEU2 FLOT1 MAP3K13 IL37 BEST1 NUP160 LDAH S1PR2 HEXA-AS1 GABARAPL3 KCNK7 SRP14 KPNA5 ZSCAN2 JRK LPAR4 ARL3 CHRNA4 PGGT1B
RPS6 FBXO38 GH1 CLASP2 HLCS NPHP1 CPLANE2 UBOX5 SLC19A1 AP4S1 H2AC15 PPARG LARS2 C2CD2 GALK2 SSTR5 ST3GAL4 IL12B FUT5 GDF15 SP2 PSORS1C1 TUBGCP3 TBC1D5 FBXL8
RITA1 PRKDC CRYBG2 DIS3 ICAM1 ANGPTL7 CBLL1 ATP9B DHX58 H2AC17 RAPSN MAGEF1 ZHX3 PYGO1 LOC644450 TEX11 ACTR8 PCDHA10 ENGASE ERBB3 NFATC1 CDH15 RPL6 H2AC4 SLC6A2
RAD54L2 PTPN11 CAMKMT FKBP4 IFT140 SLC27A2 ESRRB PEX3 IGLV4-60 PCDHGA11 SIK2 C1QTNF1 SLC25A42 ASB1 TBX6 ATP2A2 TNFRSF13B SHH SNRNP200 H3C1 BCAT2 AQR RNF5 GRM8 HCFC1
RDH8 BAIAP2 CHMP6 TRPC3 KRT35 GH2 DPY19L1P1 FAM149B1 SLC29A3 KPLCE LOC100287483 CBX5 TMEM230 EIF4EBP2 CGREF1 PAX3 MGAT5 DMAC2L LOC100287590 LRAT DIPK1A CDX4 SOCS3 FSHB SMPDL3B
CD40LG GUCY2D EXOSC7 CARD14 SCN7A FOXD3 CFAP410 SATB1 PDX1 CCDC181 LDAF1 H2BC15 TNFRSF14 SUPT20H TBC1D2B KLF12 SLC25A4 PACRG NOP14-AS1 TPSG1 CMA1 PTGDR GDF2 NACA2 TNXB
RAB7A ADGB IVD RANBP1 IGH DALRD3 PHF14 ARMC8 CYP2R1 MTMR14 DNAAF8 FARS2 LPL ZNF668 POU6F2 MOS DDX28 PHKB HOXD12 CCDC40 DDX43 CCL27 URB1 PRMT2 BBC3
GRTP1 CSDC2 WARS2 FOXD2 SOX1 ZNF76 C22orf31 SYNE1 ELP6 TPP2 LHB EPHB2 MOCS3 SACK1E PTPRK PECR PRUNE1 H3C8 CPNE3 RAI1 MCF2L SHMT1 IGLV6-57 METTL16 RAX
INSL6 CACNG1 POU1F1 NR4A1 LY6G6D PBRM1 LOC100129648 KANK2 ABCB11 ZFY LCMT2 ASCL2 AMIGO2 ATP5F1A BICDL1 TEDAR GNAT1 CMKLR2 ATOH1 C14ORF56 MUSK FGF21 GATB DHX57 NAALAD2
RPS28 MKRN7P INPP5K JPH2 FBXW4P1 GNL3LP1 PRKAG2 SFSWAP SNTG2 HDAC5 RAD9A CASP3 ZNF710 DNASE1L2 DNAJB12 RPN1 TENM4 LOC100131510 AVPR2 RPSA HIKESHI ZNF500 H3-4 SEC14L3 H2BC3
POU3F3 HCRT CSH2 SSTR1 NOS1 NRDE2 MRPS18C GRIP1 PRKACG CREBZF KIAA0087 UPF3A MBL1P LGALS4 TNFRSF9 TEF POU3F4 VWA7 LY6G6E EXOG GAB1 MAPKAPK5 UCP3 GPR31 HCG4B

Down-regulated or lower (300):
ABCF2, ADAM18, ADAM19, ADAM29, ADAM8, ADAMTSL4, ADCY10, ADGRG1, AGR2, AMBN, ANKRD34C, AP1B1, ARHGEF2, ASIC2, ASNS, ATG10, ATXN2L, B3GALT5, B4GALT1, BAIAP2L2, BHLHE40, BRS3, BRWD1, BTBD7, BTF3,
BTG4, BTN1A1, BTRC, C9ORF38, CABP1, CABP5, CABYR, CAMK4, CAPN2, CARD10, CAV1, CBL, CBX8, CCDC30, CCDC85B, CCN4, CCR8, CDC20, CDC27, CDC42EP2, CDH8, CDK11A, CDK16, CEP41, CERT1,
CFAP44, CHAT, CHD5, CHTOP, CIITA, CLBA1, CLCN5, CNGB3, CNOT9, CNTNAP3B, COQ8A, CPOX, CRABP2, CSNK1G1, CTAGE1, CTC1, CYLC1, CYP4A22, CYTH1, DAD1, DDX11, DELEC1, DIAPH2-AS1, DKFZP434C153, DLGAP1,
DLX4, DNAH2, DNM1L, DRD5, DSCR4, EED, EIF1AX, ELAC2, ERCC4, ESR1, ETAA1, ETV4, EYA3, EZH1, F2RL3, FAM114A2, FAM120C, FAM90A1, FGF23, FKBP8, FLJ11292, FLJ11710, FN3K, FNDC4, FOXM1,
FRMD8, FSTL4, FZR1, G3BP1, GABRG3, GEMIN8, GFM1, GIPR, GJB3, GLYR1, GON4L, GPR137, GPR22, GRIA3, GRM6, GYPB, H1-6, HECW1, HEMK1, HMGA1, HMOX2, HNRNPU, HS3ST1, HTR6, HUWE1,
IAPP, IFNA10, IFNA14, IFNA6, INPP5E, ITGAM, ITPK1, KCNA4, KCNAB3, KCNJ13, KCNMB2, KCNQ3, KEL, KIF24, KIF5A, KIR3DX1, KLF8, KRT76, LANCL1, LCOR, LDHAL6B, LGALS1, LIMD1, LINC00474, LOC157562,
LOC647070, LRRC40, LSM12, MAPK11, MAPK8IP3, MAS1, MC5R, MCM3AP, MEX3C, MEX3D, MIA2, MMP20, MMP25, MNX1, MOGAT2, MORC2, MRM1, MS4A5, MST1L, MYCNOS, MZF1, NADK, NDUFA5, NME1, NRF1,
OFD1, OR1E1, OR52A1, OR7A17, OR7A5, OR7E24, ORC1, OSBPL10, OTUD4, PAFAH1B2, PAQR5, PARP1, PART1, PAX8, PCNX2, PDPR, PEAK1, PGP, PHF24, PHF8, PHLDA3, PHLPP2, PIK3C2G, PIK3R4, PKP4,
PLEKHM1, POMT2, POU6F1, PPIG, PRKN, PRO2012, PRODH2, PSD4, PSME3, PXN, RAB11FIP3, RABIF, RAD17, RAP1GAP, RAVER2, RBMS2, RFNG, RNF185, RORB, RPL23A, RPL27, RPL7A, RPS18, RPS4X, RREB1,
RRH, RRP1, RUNX1, RUNX2, SCN2B, SCUBE3, SEMA4F, SEMA6D, SH2D3A, SH3GL3, SIN3B, SIRPB1, SLC12A6, SLC25A30, SLC30A5, SLC38A1, SLC9A1, SLCO1A2, SMARCD1, SMG7, SMIM2, SMYD2, SNX27, SPAM1, SRPK2,
SSX7, STX2, TAAR2, TAF9, TAPT1, TAS2R16, TAS2R7, TAT, TBCA, TBR1, TCAF1, TERF2IP, TGFB1, THTPA, TIMELESS, TK1, TNKS, TP63, TRAK2, TRIM15, TRIM2, TRMO, TTLL5, TUBB6, TUBG2,
UCP1, UFL1, UMPS, UNC45A, USP29, VAV2, VN1R1, VPS50, WDR12, WNT10B, XIST, YARS2, YJU2B, YY2, ZBTB25, ZBTB40, ZBTB43, ZFP30, ZFP64, ZFX, ZIC4, ZNF276, ZNF671, ZNF862, ZWINT

Gene set: TGFBR1 knockdown 96h HCC515
